Organism: Homo sapiens
Source: Harmonizome dataset Tahoe Therapeutics Tahoe 100M Perturbation Atlas
Set type: drug perturbation
Association: gene-drug perturbation associations by differential expression of gene following drug perturbation
Measurement: gene expression by RNA-seq

Increased expression (100):
MYH9, SOD2, SPTBN1, CXCL8, GBE1, NDRG1, FNDC3B, PLOD2, HSP90AB1, CD109, FLNA, TRIO, MAP4K4, NPM1, APLP2, FAT1, STC2, SUCO, LOXL2, P4HB, PPP1R15A, HIVEP2, SMAD3, SHB, ERO1A,
VEGFA, AFDN, FAM13A, TPM3, KCNMA1, HNRNPA1, SLC2A1, ARRDC3, ZMIZ1, DDIT4, GRB10, GPRC5A, HUWE1, MGAT5, SLC2A3, NAMPT, CTBP2, RNF145, KMT2C, NUP58, MCL1, ESYT2, ANXA5, ZNF292, PLEC,
BNIP3L, CCNL1, PRPF8, PRKAR1A, TNIP1, SEC23A, GPC6, HDGF, SETD5, HYOU1, CAMTA1, KDM6A, ADAM17, FLNB, PLIN2, SUPT5H, UBA6, ERRFI1, ACTN4, HNRNPU, LAMC1, PICALM, FHIP1A, BIRC6, RAB8B,
FOSL2, TNKS2, MTR, SLC5A3, PRELID2, WAC, XPO1, UBR4, UBR5, HELZ, AHR, MACF1, FAM219A, AKAP13, GALNT2, DNAJC3, ZSWIM6, ANLN, PTK2, CORO1C, APP, COPA, ATP2B1, NFE2L1, DOCK5

Decreased expression (100):
GAPDH, CYP1B1, PTGS2, MT2A, SQSTM1, NRG1, HLA-B, FTL, IFI27, ITGA1, TMEM156, TMSB10, GLIS3, SYT1, HMGA2, TPT1, RPL35A, ETV1, NRP1, OSMR, S100A6, RPS6, FOXP1, ASPH, KLHL5,
IFI16, RPS21, HSPA5, RPLP1, RPS24, RPL9, RPL31, GNAS, RPL34, IER3, RPL23, WSB1, RPL26, RPL38, RACK1, RPL12, PTMA, PLCB1, S100A9, RPS19, DDX5, RPS5, RPL28, BICD1, RPS27A,
ASH1L, FTH1, B2M, RPL37, RIGI, RPS29, PLEKHA5, KCNQ5, FN1, TXNRD1, CD55, SMURF2, DCBLD2, LOC102724023, LY6E, SOX4, RPS8, IFI6, ACTG1, RPL37A, MCTP2, MAP1B, EIF2AK2, STAT1, LOC112694756,
HSP90AA1, RANBP17, RPS28, DNAH5, NUCKS1, HS2ST1, MGST1, CD63, HMGB1, EIF1, BASP1, NCOA7, NAP1L1, RPLP0, SMIM14, SEC61G, RPS12, RPL36, RPS20, RPL8, BPTF, RPS15, RPLP2, TMEM263, GNGT1

Gene set: Rutin (trihydrate)_SW 900
Rutin (trihydrate) perturbation in SW 900 cell line (Tahoe Therapeutics)
